Organism: Homo sapiens
Source: Harmonizome dataset CM4AI KOLF21J CRISPRi Gene Perturbation Atlas
Set type: gene perturbation
Association: gene-gene perturbation associations by differential expression of gene A following perturbation of gene B
Measurement: gene expression by RNA-seq

Increased expression (187):
GPR101, HBA2, TAS2R5, SIX2, HRH1, FOLR1, YES1, OR8A1, SPAM1, KLF17, CPED1, C4orf17, GGT5, PRB4, OASL, CAPN14, MTHFD1, COX7A1, LOC390937, AKR1C2, MGAM2, PSENEN, TRPV5, MROH2B, GLRA3,
KCNE1, ANKK1, OC90, GNRHR, CIITA, GABRA1, GFRA3, TNNI1, PNMA5, AMTN, SH2D6, OR2AG1, HSD3B2, GRIA2, CHRD, C10orf67, NSG2, CPHXL2, ALPG, H1-6, MISP3, NSD2, PTH1R, CLDN16, CRACDL,
CALHM5, OR9H1, SPMAP2L, SPMIP3, PNMA8C, SMIM31, SOFU1, CPLANE2, JAML, FRG2C, SPRR2E, OPN5, IL1R1, NPFF, C6orf118, OR2L2, ARHGEF38, ADGRG1, TLR1, HAL, ASIC4, FMO3, PDF, RDH8, LY6H,
GCSAM, TRPA1, ANAPC15, PRG4, CATSPERT, CLEC18A, ANKRD61, GLOD5, SCT, OLFML1, NIPAL4, TAF7L, CDH19, WNT7B, CXCR6, ADORA3, KRT17, CPO, NPPA, LRRC43, MYF6, CT55, LCNL1, ALDH3B1, COX7B2,
VWA3A, PRTN3, OR5B2, FLRT3, TRIM7, C1orf105, CASQ2, LAMB4, FAM151A, TPPP2, BEAN1, IL1A, KISS1, P2RX3, PLA1A, LRRC15, PHACTR3, SAMD5, CALR3, PRSS57, DHRS9, GRAP2, PTGS2, GALR2, BIN2,
ISLR2, PPP1R3A, ICAM2, RAB7B, IL18R1, TMEM88, MROH2A, CHAD, FUT3, RNASE9, PTGDS, WDFY4, ANKRD33, B3GNT8, SLC7A4, CAMK1G, CYP4B1, IL2RA, R3HDML, STEAP4, CMYA5, DPH7, ZSCAN2, DORIP1, NNAT,
HSF5, VAMP1, CLEC4A, H3C11, SELENOM, CDC14B, JADE2, FAM149A, SPDYA, PIP5K1A, NOSTRIN, CNIH2, MPPE1, VTA1, CPNE5, SEMA3F, NUBP1, UTP11, FANCM, CDK5RAP1, SRCAP, EXO5, RAMACL, GPRC5B, SETBP1,
FDXACB1, ATXN7L2, ZNF844, FNDC10, TTC9, NDUFB1, SLC25A12, NAPG, MSH6, JPH1, ASMTL, SMARCA4

Decreased expression (106):
- NWD1 (NACHT and WD repeat domain containing 1)
- TMEFF2 (transmembrane protein with EGF like and two follistatin like domains 2)
- SLC12A1 (solute carrier family 12 member 1)
- TNFRSF25 (TNF receptor superfamily member 25)
- GON4L (gon-4 like)
- VASH2 (vasohibin 2)
- PHYHIP (phytanoyl-CoA 2-hydroxylase interacting protein)
- SPAG16 (sperm associated antigen 16)
- ACE (angiotensin I converting enzyme)
- PGAM2 (phosphoglycerate mutase 2)
- PDCD11 (programmed cell death 11)
- CHGB (chromogranin B)
- CRYGS (crystallin gamma S)
- RNF114 (ring finger protein 114)
- ZNF146 (zinc finger protein 146)
- POM121L2 (POM121 transmembrane nucleoporin like 2)
- HEYL (hes related family bHLH transcription factor with YRPW motif like)
- TSPAN17 (tetraspanin 17)
- SMIM19 (small integral membrane protein 19)
- PLPP7 (phospholipid phosphatase 7 (inactive))
- TAF4B (TATA-box binding protein associated factor 4b)
- ZNF273 (zinc finger protein 273)
- SLC5A5 (solute carrier family 5 member 5)
- C20orf203 (chromosome 20 open reading frame 203)
- COQ4 (coenzyme Q4)
- PTPRA (protein tyrosine phosphatase receptor type A)
- ZNF747 (zinc finger protein 747)
- PEX39 (peroxisomal biogenesis factor 39)
- CASP10 (caspase 10)
- PDE1A (phosphodiesterase 1A)
- CD24 (CD24 molecule)
- PPFIA3 (PPFI scaffold protein A3)
- MARCKS (myristoylated alanine rich protein kinase C substrate)
- MDFIC (MyoD family inhibitor domain containing)
- SMPDL3A (sphingomyelin phosphodiesterase acid like 3A)
- CENPL (centromere protein L)
- PRDM6 (PR/SET domain 6)
- RNF39 (ring finger protein 39)
- ATP5MGL (ATP synthase membrane subunit g like)
- ERFE (erythroferrone)
- FAM107A (family with sequence similarity 107 member A)
- RAB37 (RAB37, member RAS oncogene family)
- PKD2L1 (polycystin 2 like 1, transient receptor potential cation channel)
- KCNJ4 (potassium inwardly rectifying channel subfamily J member 4)
- MAP7D3 (MAP7 domain containing 3)
- SPARCL1 (SPARC like 1)
- TPTE (transmembrane phosphatase with tensin homology)
- GOLGA6L7 (golgin A6 family like 7)
- GAPDHS (glyceraldehyde-3-phosphate dehydrogenase, spermatogenic)
- PDE6A (phosphodiesterase 6A)
- BGN (biglycan)
- CAPN11 (calpain 11)
- ABO (ABO, alpha 1-3-N-acetylgalactosaminyltransferase and alpha 1-3-galactosyltransferase)
- NICN1 (nicolin 1, tubulin polyglutamylase complex subunit)
- MPZL2 (myelin protein zero like 2)
- CAV2 (caveolin 2)
- NLRC3 (NLR family CARD domain containing 3)
- GPR12 (G protein-coupled receptor 12)
- BTNL2 (butyrophilin like 2)
- NREP (neuronal regeneration related protein)
- FAM209A (family with sequence similarity 209 member A)
- ISL1 (ISL LIM homeobox 1)
- ZFR2 (zinc finger RNA binding protein 2)
- CD70 (CD70 molecule)
- MORN5 (MORN repeat containing 5)
- MYH7B (myosin heavy chain 7B)
- RIN1 (Ras and Rab interactor 1)
- PRSS50 (serine protease 50)
- CYP2B6 (cytochrome P450 family 2 subfamily B member 6)
- ALDH6A1 (aldehyde dehydrogenase 6 family member A1)
- PAFAH1B1 (platelet activating factor acetylhydrolase 1b regulatory subunit 1)
- MSANTD1 (Myb/SANT DNA binding domain containing 1)
- SLX1A (structure-specific endonuclease subunit SLX1A)
- ADM5 (adrenomedullin 5 (putative))
- ZNF223 (zinc finger protein 223)
- CDK7 (cyclin dependent kinase 7)
- PPP2R3B (protein phosphatase 2 regulatory subunit B''beta)
- DAZAP2 (DAZ associated protein 2)
- KIAA1191 (KIAA1191)
- NPIPB5 (nuclear pore complex interacting protein family member B5)
- CPEB4 (cytoplasmic polyadenylation element binding protein 4)
- SPTY2D1 (SPT2 chromatin protein domain containing 1)
- MAP3K15 (mitogen-activated protein kinase kinase kinase 15)
- FEZF1 (FEZ family zinc finger 1)
- NR2C1 (nuclear receptor subfamily 2 group C member 1)
- OR4D1 (olfactory receptor family 4 subfamily D member 1)
- SYNCRIP (synaptotagmin binding cytoplasmic RNA interacting protein)
- PCDH17 (protocadherin 17)
- NEO1 (neogenin 1)
- YEATS2 (YEATS domain containing 2)
- KHDC1 (KH domain containing 1)
- SPATC1L (spermatogenesis and centriole associated 1 like)
- FOSL2 (FOS like 2, AP-1 transcription factor subunit)
- PTRH2 (peptidyl-tRNA hydrolase 2)
- PPIC (peptidylprolyl isomerase C)
- KANTR (KANTR integral membrane protein)
- CMTM1 (CKLF like MARVEL transmembrane domain containing 1)
- MAML3 (mastermind like transcriptional coactivator 3)
- ZCCHC7 (zinc finger CCHC-type containing 7)
- MYSM1 (Myb like, SWIRM and MPN domains 1)
- DXO (decapping exoribonuclease)
- ARF3 (ARF GTPase 3)
- DGLUCY (D-glutamate cyclase)
- NUDT9 (nudix hydrolase 9)
- SNX6 (sorting nexin 6)
- TRIM68 (tripartite motif containing 68)

Set: LHX8
LIM homeobox 8. The protein encoded by this gene is a member of the LIM homeobox family of proteins, which are involved in patterning and differentiation of various tissue types. These proteins contain two tandemly repeated cysteine-rich double-zinc finger motifs known as LIM domains, in addition to a DNA-binding homeodomain. This family member is a transcription factor that plays a role in tooth morphogenesis. It is also involved in oogenesis and in neuronal differentiation. This gene is a candidate gene for cleft palate, and it is also associated with odontoma formation. Alternative splicing of this gene results in multiple transcript variants. [provided by RefSeq, Jan 2012] (NCBI Entrez Gene Database, 431707)
